Organism: Homo sapiens
Source: Enrichr library LINCS L1000 Chem Pert
Set type: genes differentially expressed after treatment with a drug or compound
Resource: https://clue.io/

Up-regulated or higher (57):
- ABL1 (ABL proto-oncogene 1, non-receptor tyrosine kinase)
- ADAMTS8 (ADAM metallopeptidase with thrombospondin type 1 motif 8)
- ADAP1 (ArfGAP with dual PH domains 1)
- ADH5 (alcohol dehydrogenase 5 (class III), chi polypeptide)
- AKR1C3 (aldo-keto reductase family 1 member C3)
- AP1M2 (adaptor related protein complex 1 subunit mu 2)
- ARHGAP28 (Rho GTPase activating protein 28)
- ASB4 (ankyrin repeat and SOCS box containing 4)
- ASRGL1 (asparaginase and isoaspartyl peptidase 1)
- ASXL2 (ASXL transcriptional regulator 2)
- BATF (basic leucine zipper ATF-like transcription factor)
- BGN (biglycan)
- BICD1 (BICD cargo adaptor 1)
- BUB1 (BUB1 mitotic checkpoint serine/threonine kinase)
- CA12 (carbonic anhydrase 12)
- CA14 (carbonic anhydrase 14)
- CACYBP (calcyclin binding protein)
- CAPZA2 (capping actin protein of muscle Z-line subunit alpha 2)
- CBFA2T2 (CBFA2/RUNX1 partner transcriptional co-repressor 2)
- CCL17 (C-C motif chemokine ligand 17)
- CFAP45 (cilia and flagella associated protein 45)
- CHRDL1 (chordin like 1)
- CIZ1 (CDKN1A interacting zinc finger protein 1)
- CLCN7 (Cl-/H+ antiporter 7)
- CLPX (caseinolytic mitochondrial matrix peptidase chaperone subunit X)
- CLTA (clathrin light chain A)
- COIL (coilin)
- COLGALT2 (collagen beta(1-O)galactosyltransferase 2)
- CUL4A (cullin 4A)
- DIPK2B (divergent protein kinase domain 2B)
- DLGAP1 (DLG associated protein 1)
- DLGAP4 (DLG associated protein 4)
- DNAJC9 (DnaJ heat shock protein family (Hsp40) member C9)
- DNASE1L1 (deoxyribonuclease 1 like 1)
- DPYD (dihydropyrimidine dehydrogenase)
- DPYSL4 (dihydropyrimidinase like 4)
- DSG2 (desmoglein 2)
- EPRS1 (glutamyl-prolyl-tRNA synthetase 1)
- EPS8L1 (EPS8 signaling adaptor L1)
- ERBIN (erbb2 interacting protein)
- ESR1 (estrogen receptor 1)
- GHR (growth hormone receptor)
- GMNN (geminin DNA replication inhibitor)
- GRID2 (glutamate ionotropic receptor delta type subunit 2)
- GTF2H3 (general transcription factor IIH subunit 3)
- HHEX (hematopoietically expressed homeobox)
- HNRNPL (heterogeneous nuclear ribonucleoprotein L)
- IGHM (immunoglobulin heavy constant mu)
- IL21R (interleukin 21 receptor)
- MSH6 (mutS homolog 6)
- NAXD (NAD(P)HX dehydratase)
- PRL (prolactin)
- PSMC6 (proteasome 26S subunit, ATPase 6)
- PTK2B (protein tyrosine kinase 2 beta)
- SLC27A3 (solute carrier family 27 member 3)
- SNCA (synuclein alpha)
- VIPAS39 (VPS33B interacting protein, apical-basolateral polarity regulator, spe-39 homolog)

Down-regulated or lower (10):
ACTL8 AP1S1 LAMC3 ANK1 LOC220594 HOXB8 AP1S2 HEY1 ADSL IGHM

Set: CPC015 MCF7 24H-l 755507-10.0
